ALOX5
Homo sapiens, Enrichr library LINCS L1000 CRISPR KO Consensus Sigs

Set type: genes differentially expressed after knockdown, knockout, mutation or overexpression of the named gene
Resource: https://maayanlab.cloud/sigcom-lincs/#/Download

Up-regulated or higher (248):
ABCG2, ACKR1, ACSL3, ACTA2, ACTG2, ADGRB3, ADH1C, ADO, AK4, AKAP12, AKAP8, AP2B1, APOD, APOLD1, AQP4, ARHGAP6, ASCL1, ATIC, ATP1B3, BARD1, BCAT1, BCHE, BEX1, C4BPA, C7,
CA4, CCL21, CCNI, CCT2, CD200, CD93, CDH5, CEACAM7, CHRDL1, CHRNA3, CHRNA9, CHST3, CHST7, CLCA1, CLDN5, CNOT4, CNR1, CPM, CPVL, CRABP1, CSPG5, CXCL2, DEFA5, DHRS2, DIO2,
DMBT1, DMD, DNAJB4, DNTT, DPP6, DPYSL4, DTNA, E2F2, EDN3, EDNRB, EGR2, EIF1AY, EIF2S3, ELF5, EPS8, ESD, ESF1, FABP1, FABP7, FAR2, FBXO11, FCGBP, FERMT2, FEZ1, FKBP5,
FNBP1L, GAP43, GLDC, GNAQ, GNAS, GNG11, GNG5, GOLIM4, GRIA1, GSDME, GSPT2, GSTM3, GSTZ1, HERC5, HEY1, HILPDA, HMGCS1, HOMER1, HS2ST1, HSD17B2, HSPA1A, HSPA5, HSPA8, HSPD1, IFI6,
IGFBP5, IL6ST, ISG15, ITGAV, JPT1, KCNJ16, KLF9, KRT20, LAMA4, LAMB1, LIMCH1, LMO3, LPL, LPP, LRP4, LSAMP, LSM5, MAB21L1, MAB21L2, MAGEA1, MAGEA12, MAGEA3, MAGEA6, MAOA, MATN2,
MCAM, MEP1A, MGLL, MGP, MMP16, MRPS35, MT1HL1, MT1M, MT1X, MTTP, MYH11, MYLK, NCAM1, NEFH, NFAT5, NFIB, NKX2-1, NLGN4X, NOVA1, NR2F2, NRCAM, NRN1, NT5E, NUDT9, OGN,
OLFM1, OPN3, PABPC3, PALLD, PAPSS2, PAQR3, PCDH17, PCTP, PDE3B, PDIA3, PDS5B, PEG3, PEX26, PIK3R1, PKIA, PLA2G5, PLOD2, PMP2, PNMA2, PPARG, PRAME, PTGER4, PTGIS, PTHLH, PTX3,
QKI, QPRT, RAB8B, RAD23B, RCN1, REV3L, RIOX2, RPL26L1, RPS27L, RPS4Y1, RTRAF, RXYLT1, S100A10, S100B, SATB2, SCG2, SCG3, SCML1, SCN3A, SCRG1, SELL, SEMA5A, SFTPA2, SH3GL2, SI,
SLC26A2, SLC26A3, SLC4A4, SLC6A4, SNAP25, SOBP, SP110, SPAG16, SPARC, SPARCL1, SPINK1, SPRED2, SRPX, STARD13, SUSD5, SYNGR3, SYT11, SYT17, TCAF1, TCF21, TEX10, TFPI, TGFBR3, THSD7A, TIMM9,
TIMP4, TMED5, TMEM100, TMEM255A, TMEM33, TMT1A, TOMM20, TOX3, TRAF4, TRAPPC3, TRIM9, TSPAN13, TUBB2B, TXNIP, TYRP1, VAPA, VWF, WASL, WIF1, ZBTB10, ZFPM2, ZG16, ZMAT3

Down-regulated or lower (245):
AZGP1, NR4A2, KRT6A, DSE, CXCL11, NPAS2, AUTS2, NXN, RUNX3, PKM, CRISP3, QPCT, CST7, GRIA2, STC2, MYBL1, CPB1, EPCAM, PITX1, WFDC2, ANXA1, CD40, FRMD4B, PIEZO1, RRS1,
TRIB2, IFITM1, SPON1, STEAP1, TLN1, CFB, PLEK, PDZK1IP1, PKP4, RPL10, TST, ISYNA1, EPS8L2, KLK6, TACSTD2, REC8, CXCL9, CRABP2, ADAM28, KLHL21, PAEP, AKR1C3, MOSPD1, GALNT3, KLK11,
CA2, TPSB2, CD84, CSTA, CTBP2, FOLR1, SPINT1, SIRT3, ESRP1, MUC16, TNFRSF11B, FTL, KLK10, S100A4, CELSR1, AMPD3, ARID1A, LSR, HBD, ASNS, MMP11, CHI3L1, ST6GALNAC2, LRIG1, BAG1,
TGFB1, KRT17, FBXL5, NT5DC2, SOD2, REXO2, EZR, GJA1, ALDH2, CDH1, AHNAK2, SERPINB5, TRIM29, KRT19, LOX, PXN, FCER1A, TM7SF2, HP, CHAC1, DOCK9, BLVRB, ZDHHC11, CITED2, SCGB2A1,
FOCAD, FIS1, DSG3, RBM38, TNK2, SLC38A1, CD74, CTSK, SIK1, ECM1, PI3, SULF1, KIAA0930, RHOB, SERPINA5, POU2AF1, MRPS10, STC1, MAP7, PSTPIP2, SLPI, PRTN3, AK1, DCAF10, SCGB1D2,
TGM3, SLC1A5, CPA3, CKB, BGN, CXCL1, TNNT1, FAP, TNFAIP2, HLA-DPB1, TNFSF10, ASS1, FCGR3B, ALDH1A1, FAM117A, IDH2, RNH1, BCL11A, PSPH, CHST15, RIPK4, TOB1, BMP4, SPON2, MEIS1,
SPRR3, KAZN, RAP2B, SDC1, RARRES2, P4HTM, TPSAB1, MAP3K5, ZNF160, MYRF, RGCC, TUBA4A, HSPB1, CCL2, MZB1, IRF1, TMEM45A, PRDX2, LRRC15, CSK, PLAU, SHMT2, CDKN1C, POLR2L, PFKM,
CYBA, SERPINB3, COL10A1, KLK7, CRCT1, KANK1, HOXB2, SPAG1, TM4SF1, CD9, RRAGA, RXRA, ECHDC2, CYP4F3, LCN2, SCD, GAS6, TSPO, CLDN1, S100A2, MBP, CASP10, PPFIA1, TPD52L1, COXFA4L2,
PYCARD, ZNF395, COL4A5, KRT16, SOX9, CCR2, CSF2RB, TMC6, P3H2, SERPING1, CKAP4, ZDHHC6, PPL, ABLIM1, MNDA, LTF, OSBPL3, AKT1, ALDH3A1, GSTP1, BIK, TXLNA, IFRD1, IPO13, KLK8,
RHOD, ARNT2, MAD1L1, HEBP2, MSLN, NHERF1, PLXNC1, PERP, CD46, TBC1D16, EPHX1, CXCL10, BHLHE41, S100A8, ELANE, NFE2, JCHAIN, ATP8B1, ITGB4, BCL2L1
